# LJP005 BT20 24H-dasatinib-0.37

Organism: Homo sapiens
Source: Enrichr library LINCS L1000 Chem Pert
Set type: genes differentially expressed after treatment with a drug or compound
Resource: https://clue.io/

Up-regulated or higher (11):
AGR2, ALDH2, BCL6, CHI3L1, DNAJC12, FXYD3, IFRD2, MAOA, MLPH, TNFAIP6, TSC22D3

Down-regulated or lower (24):
PERP, CNN3, CCN2, TCF7L2, THBS1, CCN1, TPM1, AXL, KLF6, KRT81, TUBB6, TUBB2A, H2BC8, PMP22, KLF4, FLNA, FGFR2, KCTD12, ANXA3, TNFRSF11B, PAPSS2, PROM1, NR2F2, VCAN
